MSANTD3
Homo sapiens, CM4AI KOLF21J CRISPRi Gene Perturbation Atlas, Harmonizome

Up-regulated genes (237):
GCNA, MAMDC2, IGFBP1, C6, ANGPT4, SSX1, HTR3E, SPRR2F, CCL17, PSORS1C1, MIS12, PPP1R27, UBAP2L, MEIG1, TSGA10IP, OCM2, PI15, LRRC66, C1orf185, CFHR3, COPB2, NPIPB6, PRAP1, PRDM16, KCNS1,
UQCRC1, RGS8, BCL2L14, CD22, NWD2, FZD1, HS3ST6, C6orf163, MUCL3, TSPAN1, CFAP61, FSHR, OR52K1, ZNF236, RGPD3, GPR37, ESPNL, GDF9, SCO1, MYCT1, HLA-DOA, IMPG2, MARCHF9, TPRX1, GFRAL,
DNAAF1, ARHGAP20, CCDC13, NHERF4, POU3F3, SULT1C3, TMEM225B, PTPRG, NPLOC4, LRRC56, SPDEF, TTLL8, KCND1, CLCNKA, SMPD2, ZC2HC1B, ALKBH1, NPIPB8, FCRL3, GLRA3, SLC6A1, ATP13A5, FAM43A, DDC, ABCB11,
CD274, SLC25A46, OR10AG1, FOXA1, DDX43, STOML3, FCRLB, IGFBP7, CCN5, PCDHGA12, KLLN, MYO1E, IGFBP6, WFDC13, FAM174A, TMPRSS12, ZNF25, ZNF474, SAXO5, TMEM272, TEX46, PRND, TAB2, CARD16, SKOR1,
NOX1, TAGAP, ACKR5, DHH, B3GAT2, ABCC1, CD28, ELFN2, SRMS, SLC35G6, PHGR1, TAS2R50, CPSF4L, DUSP10, EXTL1, COX6A2, XPO6, SMIM41, ADAD2, OR2A7, IRAG2, TPPP, PHOX2A, TAPBPL, LRRC10B,
GK3, RFPL2, SBNO1, TAS2R43, FSTL3, KCNJ15, FRMPD1, PROZ, MGAM2, ZNF534, FMNL1, GLB1L, MYO19, PTGDR, NKX6-2, PLET1, TMEM52B, LHB, FKBP15, KCNJ2, TMPRSS13, CRYBB3, GH2, TUBG1, SCN3A,
ECEL1, PAX7, BSX, TMPRSS15, MAL, GRAP2, RLN3, ANLN, ADGRE3, RPEL1, PARP3, MSX2, SOWAHB, ETV7, SIGLEC7, FAM169A, CLPP, TMEM196, NGF, CLDN22, NIPAL4, SYT15, CD8B, NRGN, APOC2,
KCNA5, CLEC6A, EGR3, EIF4EBP1, LY6K, PLXDC2, OR52A5, RNF26, ASGR2, TXNRD3, ATP2B3, ANKRD28, FAM50B, LY96, PLPPR4, TNMD, HLA-G, PRPF19, TRIM7, FAM163A, VIT, SH3TC2, COX8C, CYFIP1, XAF1,
SYTL4, ELL3, PAGE4, ANAPC1, RP1L1, LAMP2, DYNAP, PTGDR2, LYG2, PANO1, DOC2A, CACNG2, MS4A7, EFL1, CRH, TBXA2R, NCEH1, IL40, TEX29, TEX101, FOXH1, GATA1, SNED1, ZPBP, PCDHGB4,
C6orf132, NXPE1, SPATA25, SENP8, HRH4, GALNT8, TBCEL, PLA2G4B, SERINC4, SPATA22, TCP11, NPFFR2
